Gene list: FOXP1 Regulated Genes In Striatum Of WT Mice GSE104990
Species: Mus musculus
Database: Enrichr library HDSigDB Mouse 2021
Study: GSE104990
Set type: gene signatures collected for Huntington's disease research
Resource: https://www.hdinhd.org/

Genes (13):
Actn3 Arhgap17 Col23a1 Col4a2 Evi2 Foxp2 Frmpd1 Hoxc6 Map2k5 Pax7 Phox2a Twist1 Wnt11
